Organism: Homo sapiens
Source: Enrichr library LINCS L1000 Chem Pert
Set type: genes differentially expressed after treatment with a drug or compound
Resource: https://clue.io/

Up-regulated or higher (40):
- ACSF2 (acyl-CoA synthetase family member 2)
- AHR (aryl hydrocarbon receptor)
- APOE (apolipoprotein E)
- ARMC6 (armadillo repeat containing 6)
- C1orf35 (chromosome 1 open reading frame 35)
- CARD8 (caspase recruitment domain family member 8)
- CASC3 (CASC3 exon junction complex subunit)
- CGA (glycoprotein hormones, alpha polypeptide)
- CLDND1 (claudin domain containing 1)
- CLEC10A (C-type lectin domain containing 10A)
- CNPPD1 (cyclin Pas1/PHO80 domain containing 1)
- CUL5 (cullin 5)
- CYP1A2 (cytochrome P450 family 1 subfamily A member 2)
- CYP2A7P1 (cytochrome P450 family 2 subfamily A member 7 pseudogene 1)
- DCAF11 (DDB1 and CUL4 associated factor 11)
- DGCR6L (DiGeorge syndrome critical region gene 6 like)
- DNM1L (dynamin 1L)
- DTX2 (deltex E3 ubiquitin ligase 2)
- DYRK2 (dual specificity tyrosine phosphorylation regulated kinase 2)
- EIF3B (eukaryotic translation initiation factor 3 subunit B)
- ENTPD4 (ectonucleoside triphosphate diphosphohydrolase 4)
- ETV2 (ETS variant transcription factor 2)
- FRS2 (fibroblast growth factor receptor substrate 2)
- HEXB (hexosaminidase subunit beta)
- HUS1 (HUS1 checkpoint clamp component)
- IFT122 (intraflagellar transport 122)
- IRS4 (insulin receptor substrate 4)
- ITIH4 (inter-alpha-trypsin inhibitor heavy chain 4)
- ITPR1 (inositol 1,4,5-trisphosphate receptor type 1)
- LHCGR (luteinizing hormone/choriogonadotropin receptor)
- LIG3 (DNA ligase 3)
- NOP14-AS1 (NOP14 antisense RNA 1)
- NPHP4 (nephrocystin 4)
- NR1H2 (nuclear receptor subfamily 1 group H member 2)
- NUP42 (nucleoporin 42)
- PRPH (peripherin)
- SLC5A6 (solute carrier family 5 member 6)
- SND1-IT1 (SND1 intronic transcript 1)
- TFEB (transcription factor EB)
- WSB1 (WD repeat and SOCS box containing 1)

Down-regulated or lower (69):
PGM1 CCL19 KIFBP ARHGAP25 EPS8 RAB27A FIRRM BLCAP GABRG2 GMIP CD86 BID ESRRA CHML STAT5B DEGS1 ASB1 PLXND1 MYL9 NGRN ANKHD1 CCPG1 NPBWR2 CD7 GMPR2
ADAM5 AURKA WDR83OS GNAS ASB9 GUCY1A2 ALOX12 PAFAH1B3 ZSCAN18 ACTB CMPK1 CIAO3 CEP135 ADCY1 CCNC CDK10 CHD7 ANXA5 AQP1 LAGE3 ACTR5 TOR1A BMP1 EIF4EBP1 EED
BTBD7 ARMC9 GABRA4 BTC DUSP3 HROB CPNE6 ANXA2 DAXX CPNE3 GFI1B PMP22 CDK2 CES3 ALX3 CNOT8 ECEL1 TFDP1 ATP6V1D

Gene set: CPC014 A549 24H-t0518-4011-10.0
